# BRD-K87909389_alvocidib_MCF10A_24_h_0.04_um

Organism: Homo sapiens
Source: Harmonizome dataset LINCS L1000 CMAP Signatures of Differentially Expressed Genes for Small Molecules
Set type: small molecule perturbation
Association: gene-small molecule associations by differential expression of gene following small molecule perturbation
Measurement: gene expression by L1000 assay

Increased expression (107):
- 1060P11.3
- ABCC1 (ATP binding cassette subfamily C member 1 (ABCC1 blood group))
- ACKR3 (atypical chemokine receptor 3)
- ACTG2 (actin gamma 2, smooth muscle)
- AHNAK (AHNAK nucleoprotein)
- AHNAK2 (AHNAK nucleoprotein 2)
- AIF1 (allograft inflammatory factor 1)
- AKR1C1 (aldo-keto reductase family 1 member C1)
- AKR1C2 (aldo-keto reductase family 1 member C2)
- AKR1C3 (aldo-keto reductase family 1 member C3)
- ANXA4 (annexin A4)
- AQP1 (aquaporin 1 (Colton blood group))
- BASP1 (brain abundant membrane attached signal protein 1)
- BTG1 (BTG anti-proliferation factor 1)
- C1R (complement C1r)
- CALB1 (calbindin 1)
- CCN5 (cellular communication network factor 5)
- CD300A (CD300a molecule)
- CD53 (CD53 molecule)
- CELF2 (CUGBP Elav-like family member 2)
- CFD (complement factor D)
- CHST15 (carbohydrate sulfotransferase 15)
- CLCA2 (chloride channel accessory 2)
- CLEC3B (C-type lectin domain family 3 member B)
- COLEC12 (collectin subfamily member 12)
- CRABP2 (cellular retinoic acid binding protein 2)
- CSTA (cystatin A)
- CYBB (cytochrome b-245 beta chain)
- DEPP1 (DEPP autophagy regulator 1)
- DKK3 (dickkopf Wnt signaling pathway inhibitor 3)
- F13A1 (coagulation factor XIII A chain)
- FABP4 (fatty acid binding protein 4)
- FBLN1 (fibulin 1)
- FCGR2B (Fc gamma receptor IIb)
- FEZ1 (fasciculation and elongation protein zeta 1)
- FHL1 (four and a half LIM domains 1)
- FOLR1 (folate receptor alpha)
- GPM6B (glycoprotein M6B)
- GULP1 (GULP PTB domain containing engulfment adaptor 1)
- H1-2 (H1.2 linker histone, cluster member)
- H2AC6 (H2A clustered histone 6)
- H2BC12 (H2B clustered histone 12)
- H2BC12L (H2B clustered histone 12 like)
- H2BC5 (H2B clustered histone 5)
- H3C10 (H3 clustered histone 10)
- HBB (hemoglobin subunit beta)
- HMOX1 (heme oxygenase 1)
- IFNGR1 (interferon gamma receptor 1)
- ITFG1 (integrin alpha FG-GAP repeat containing 1)
- ITGB2 (integrin subunit beta 2)
- JAG1 (jagged canonical Notch ligand 1)
- KRT6A (keratin 6A)
- LAPTM5 (lysosomal protein transmembrane 5)
- LST1 (leukocyte specific transcript 1)
- MAN2B1 (mannosidase alpha class 2B member 1)
- MARCKS (myristoylated alanine rich protein kinase C substrate)
- MFAP5 (microfibril associated protein 5)
- MMD (monocyte to macrophage differentiation associated)
- MMP7 (matrix metallopeptidase 7)
- MYH11 (myosin heavy chain 11)
- NCF2 (neutrophil cytosolic factor 2)
- NDRG1 (N-myc downstream regulated 1)
- NR3C1 (nuclear receptor subfamily 3 group C member 1)
- OSR2 (odd-skipped related transciption factor 2)
- OXSR1 (oxidative stress responsive kinase 1)
- P4HTM (prolyl 4-hydroxylase, transmembrane)
- PDGFD (platelet derived growth factor D)
- PDGFRA (platelet derived growth factor receptor alpha)
- PDZK1IP1 (PDZK1 interacting protein 1)
- PEG10 (paternally expressed 10)
- PHF20 (PHD finger protein 20)
- PI3 (peptidase inhibitor 3)
- PLPP3 (phospholipid phosphatase 3)
- PLXNB2 (plexin B2)
- PPL (periplakin)
- PTGIS (prostaglandin I2 synthase)
- PTGS1 (prostaglandin-endoperoxide synthase 1)
- PTPRC (protein tyrosine phosphatase receptor type C)
- PYCARD (PYD and CARD domain containing)
- RARRES1 (retinoic acid receptor responder 1)
- RASGRP1 (RAS guanyl releasing protein 1)
- RASSF2 (Ras association domain family member 2)
- RNASE1 (ribonuclease A family member 1, pancreatic)
- RPL31 (ribosomal protein L31)
- RTL8C (retrotransposon Gag like 8C)
- S100A7 (S100 calcium binding protein A7)
- S100A8 (S100 calcium binding protein A8)
- S100A9 (S100 calcium binding protein A9)
- SCGB1A1 (secretoglobin family 1A member 1)
- SERPINA3 (serpin family A member 3)
- SGCE (sarcoglycan epsilon)
- SLC2A1 (solute carrier family 2 member 1)
- SPINT1 (serine peptidase inhibitor, Kunitz type 1)
- ST6GAL1 (ST6 beta-galactoside alpha-2,6-sialyltransferase 1)
- TLE1 (TLE family member 1, transcriptional corepressor)
- TMEM45A (transmembrane protein 45A)
- TNFAIP2 (TNF alpha induced protein 2)
- TNIP1 (TNFAIP3 interacting protein 1)
- TNS3 (tensin 3)
- TP53I3 (tumor protein p53 inducible protein 3)
- TPP1 (tripeptidyl peptidase 1)
- TSC22D3 (TSC22 domain family member 3)
- TSKU (tsukushi, small leucine rich proteoglycan)
- TUBB2B (tubulin beta 2B class IIb)
- TXNIP (thioredoxin interacting protein)
- ZFP36L2 (ZFP36 like 2 zinc finger CCCH-type)
- ZIC1 (Zic family zinc finger 1)

Decreased expression (109):
- PRPS2 (phosphoribosyl pyrophosphate synthetase 2)
- HNRNPD (heterogeneous nuclear ribonucleoprotein D)
- CACYBP (calcyclin binding protein)
- NIBAN1 (niban apoptosis regulator 1)
- NCAPG (non-SMC condensin I complex subunit G)
- RRM1 (ribonucleotide reductase catalytic subunit M1)
- SMC4 (structural maintenance of chromosomes 4)
- CCNF (cyclin F)
- GNAS (GNAS complex locus)
- KIF14 (kinesin family member 14)
- CXCL9 (C-X-C motif chemokine ligand 9)
- ADI1 (acireductone dioxygenase 1)
- MCM4 (minichromosome maintenance complex component 4)
- FOSL1 (FOS like 1, AP-1 transcription factor subunit)
- WEE1 (WEE1 G2 checkpoint kinase)
- SRSF3 (serine and arginine rich splicing factor 3)
- ENOSF1 (enolase superfamily member 1)
- YWHAB (tyrosine 3-monooxygenase/tryptophan 5-monooxygenase activation protein beta)
- STMN1 (stathmin 1)
- PNN (pinin, desmosome associated protein)
- HMGCS1 (3-hydroxy-3-methylglutaryl-CoA synthase 1)
- MELK (maternal embryonic leucine zipper kinase)
- TMPO (thymopoietin)
- LBR (lamin B receptor)
- USP1 (ubiquitin specific peptidase 1)
- DNAJC9 (DnaJ heat shock protein family (Hsp40) member C9)
- CENPU (centromere protein U)
- HMGB1 (high mobility group box 1)
- EZH2 (enhancer of zeste 2 polycomb repressive complex 2 subunit)
- RANBP1 (RAN binding protein 1)
- DONSON (DNA replication fork stabilization factor DONSON)
- DDAH1 (dimethylarginine dimethylaminohydrolase 1)
- CCK (cholecystokinin)
- TMEM47 (transmembrane protein 47)
- BAZ1A (bromodomain adjacent to zinc finger domain 1A)
- MYBL2 (MYB proto-oncogene like 2)
- JMJD6 (jumonji domain containing 6, arginine demethylase and lysine hydroxylase)
- SUB1 (SUB1 regulator of transcription)
- ANXA3 (annexin A3)
- TWF1 (twinfilin actin binding protein 1)
- SHCBP1 (SHC binding and spindle associated 1)
- SEPTIN11 (septin 11)
- HBEGF (heparin binding EGF like growth factor)
- GAL (galanin and GMAP prepropeptide)
- POLE2 (DNA polymerase epsilon 2, accessory subunit)
- MCM10 (minichromosome maintenance 10 replication initiation factor)
- NPY (neuropeptide Y)
- RBPMS (RNA binding protein, mRNA processing factor)
- SNRPG (small nuclear ribonucleoprotein polypeptide G)
- GINS2 (GINS complex subunit 2)
- CENPN (centromere protein N)
- SCML1 (Scm polycomb group protein like 1)
- CDC25A (cell division cycle 25A)
- CSE1L (chromosome segregation 1 like)
- SPARC (secreted protein acidic and cysteine rich)
- PCLAF (PCNA clamp associated factor)
- PHLDA2 (pleckstrin homology like domain family A member 2)
- PSPH (phosphoserine phosphatase)
- DEGS1 (delta 4-desaturase, sphingolipid 1)
- KIF20A (kinesin family member 20A)
- DTL (denticleless E3 ubiquitin protein ligase adapter)
- RRM2 (ribonucleotide reductase regulatory subunit M2)
- TESC (tescalcin)
- HSP90AA1 (heat shock protein 90 alpha family class A member 1)
- CEP55 (centrosomal protein 55)
- AURKB (aurora kinase B)
- CCNA2 (cyclin A2)
- CKS2 (CDC28 protein kinase regulatory subunit 2)
- TDO2 (tryptophan 2,3-dioxygenase)
- DUSP2 (dual specificity phosphatase 2)
- NR2F1 (nuclear receptor subfamily 2 group F member 1)
- AMD1 (adenosylmethionine decarboxylase 1)
- NAP1L1 (nucleosome assembly protein 1 like 1)
- SKP1 (S-phase kinase associated protein 1)
- CDC6 (cell division cycle 6)
- MCM5 (minichromosome maintenance complex component 5)
- BMI1 (BMI1 proto-oncogene, polycomb ring finger)
- SORD (sorbitol dehydrogenase)
- SLC27A2 (solute carrier family 27 member 2)
- ANXA2 (annexin A2)
- PRDX2 (peroxiredoxin 2)
- LIG1 (DNA ligase 1)
- DBF4 (DBF4-CDC7 kinase regulatory subunit)
- HACD3 (3-hydroxyacyl-CoA dehydratase 3)
- CHMP4A (charged multivesicular body protein 4A)
- HPRT1 (hypoxanthine phosphoribosyltransferase 1)
- GTPBP8 (GTP binding protein 8)
- DLC1 (DLC1 Rho GTPase activating protein)
- TIPIN (TIMELESS interacting protein)
- GZMK (granzyme K)
- EIF1AX (eukaryotic translation initiation factor 1A X-linked)
- CEACAM1 (CEA cell adhesion molecule 1)
- GTSE1 (G2 and S-phase expressed 1)
- UAP1 (UDP-N-acetylglucosamine pyrophosphorylase 1)
- H4C3 (H4 clustered histone 3)
- ENPP2 (ectonucleotide pyrophosphatase/phosphodiesterase 2)
- APOBEC3B (apolipoprotein B mRNA editing enzyme catalytic subunit 3B)
- MMP9 (matrix metallopeptidase 9)
- TSPAN13 (tetraspanin 13)
- CDH2 (cadherin 2)
- ANP32E (acidic nuclear phosphoprotein 32 family member E)
- ZWILCH (zwilch kinetochore protein)
- CD81 (CD81 molecule)
- ATF5 (activating transcription factor 5)
- CCN1 (cellular communication network factor 1)
- IDI1 (isopentenyl-diphosphate delta isomerase 1)
- PHACTR2 (phosphatase and actin regulator 2)
- IGFBP5 (insulin like growth factor binding protein 5)
- TCN1 (transcobalamin 1)
